CRCGN014_HEPG2_24H:H20
Homo sapiens, Harmonizome dataset Carcinogenome Chemical Perturbation Carcinogenicity Signatures

5-(4-{2-[methyl(2-pyridinyl)amino]ethoxy}benzyl)-1,3-thiazolidine-2,4-dione 21.82 um perturbation at 24 h in HEPG2 (Carcinogenome)

Set type: small molecule perturbation
Association: gene-small molecule perturbation associations by differential expression of gene following small molecule perturbation
Measurement: gene expression by L1000 assay

Increased expression (42):
- ABCC5 (ATP binding cassette subfamily C member 5)
- MAP7 (microtubule associated protein 7)
- CARMIL1 (capping protein regulator and myosin 1 linker 1)
- PPARG (peroxisome proliferator activated receptor gamma)
- ANO1 (anoctamin 1)
- BACE2 (beta-secretase 2)
- EPN2 (epsin 2)
- NOL3 (nucleolar protein 3)
- TESK1 (testis associated actin remodelling kinase 1)
- BAD (BCL2 associated agonist of cell death)
- JADE2 (jade family PHD finger 2)
- CEP57 (centrosomal protein 57)
- SFTPB (surfactant protein B)
- FZD7 (frizzled class receptor 7)
- TIAM1 (TIAM Rac1 associated GEF 1)
- TBXA2R (thromboxane A2 receptor)
- GPER1 (G protein-coupled estrogen receptor 1)
- HMOX1 (heme oxygenase 1)
- GSTA1 (glutathione S-transferase alpha 1)
- HLA-DRA (major histocompatibility complex, class II, DR alpha)
- ZNF528 (zinc finger protein 528)
- GRAMD1C (GRAM domain containing 1C)
- TBP (TATA-box binding protein)
- RXYLT1 (ribitol xylosyltransferase 1)
- RIMS1 (regulating synaptic membrane exocytosis 1)
- DCUN1D4 (defective in cullin neddylation 1 domain containing 4)
- NSDHL (NAD(P) dependent 3-beta-hydroxysteroid dehydrogenase NSDHL)
- CLCN6 (Cl-/H+ antiporter 6)
- LSR (lipolysis stimulated lipoprotein receptor)
- HAO2 (hydroxyacid oxidase 2)
- NOSIP (nitric oxide synthase interacting protein)
- TSPAN12 (tetraspanin 12)
- ZDHHC13 (zDHHC palmitoyltransferase 13)
- GNA15 (G protein subunit alpha 15)
- ZNF180 (zinc finger protein 180)
- IMPA2 (inositol monophosphatase 2)
- CCNA1 (cyclin A1)
- KMT5A (lysine methyltransferase 5A)
- VBP1 (VHL binding protein 1)
- CYCS (cytochrome c, somatic)
- GSTZ1 (glutathione S-transferase zeta 1)
- KCTD11 (potassium channel tetramerization domain containing 11)

Decreased expression (34):
PCNA, TERF2IP, SLC5A6, TSPAN4, ZMIZ1, CDC20, DNAJA3, HSD17B11, CCDC86, GDF15, COG7, FIS1, TLCD3A, PKIG, TLE1, CCNB1, RHEB, LYPLA1, PAM16, MPHOSPH8, PPOX, HEATR1, ELP3, CRELD2, TRMT2B,
POLR3E, ERC2, WNT2, TNIP1, STEAP1, HEXB, HSPA8, FSTL1, UCK2
